Gene set: LJP008 PC3 24H-CX-5461-3.33
Species: Homo sapiens
Database: Enrichr library LINCS L1000 Chem Pert
Set type: genes differentially expressed after treatment with a drug or compound
Resource: https://clue.io/

Up-regulated or higher (34):
- TXNIP (thioredoxin interacting protein)
- PAPSS2 (3'-phosphoadenosine 5'-phosphosulfate synthase 2)
- ENPP2 (ectonucleotide pyrophosphatase/phosphodiesterase 2)
- PNP (purine nucleoside phosphorylase)
- NRIP1 (nuclear receptor interacting protein 1)
- APLP2 (amyloid beta precursor like protein 2)
- GSTM3 (glutathione S-transferase mu 3)
- TIMM22 (translocase of inner mitochondrial membrane 22)
- TUBB2A (tubulin beta 2A class IIa)
- TNNT1 (troponin T1, slow skeletal type)
- MAPKAPK3 (MAPK activated protein kinase 3)
- GREM1 (gremlin 1, DAN family BMP antagonist)
- CDA (cytidine deaminase)
- EFNB2 (ephrin B2)
- CYFIP2 (cytoplasmic FMR1 interacting protein 2)
- TCL1A (TCL1 family AKT coactivator A)
- GUCY1A1 (guanylate cyclase 1 soluble subunit alpha 1)
- ANXA3 (annexin A3)
- CEACAM6 (CEA cell adhesion molecule 6)
- KLF4 (KLF transcription factor 4)
- CEP15 (centrosomal protein 15)
- H2BC12 (H2B clustered histone 12)
- IFI6 (interferon alpha inducible protein 6)
- NR1H2 (nuclear receptor subfamily 1 group H member 2)
- IRF7 (interferon regulatory factor 7)
- GULP1 (GULP PTB domain containing engulfment adaptor 1)
- HNMT (histamine N-methyltransferase)
- CCL8 (C-C motif chemokine ligand 8)
- LYN (LYN proto-oncogene, Src family tyrosine kinase)
- GUCY1B1 (guanylate cyclase 1 soluble subunit beta 1)
- PLEC (plectin)
- ICAM3 (intercellular adhesion molecule 3)
- LGALS3 (galectin 3)
- MAP2K5 (mitogen-activated protein kinase kinase 5)

Down-regulated or lower (42):
- ALDH1A1 (aldehyde dehydrogenase 1 family member A1)
- APOC1 (apolipoprotein C1)
- ARHGDIB (Rho GDP dissociation inhibitor beta)
- BEX1 (brain expressed X-linked 1)
- C3 (complement C3)
- CFI (complement factor I)
- CHN2 (chimerin 2)
- CLEC2B (C-type lectin domain family 2 member B)
- CSTA (cystatin A)
- DNM1L (dynamin 1L)
- F5 (coagulation factor V)
- FCGBP (Fc gamma binding protein)
- HTRA1 (HtrA serine peptidase 1)
- IPO13 (importin 13)
- ITGA6 (integrin subunit alpha 6)
- KRT13 (keratin 13)
- KRT14 (keratin 14)
- KRT15 (keratin 15)
- KRT23 (keratin 23)
- LPAR6 (lysophosphatidic acid receptor 6)
- LYZ (lysozyme)
- MEF2A (myocyte enhancer factor 2A)
- MMP2 (matrix metallopeptidase 2)
- MMP7 (matrix metallopeptidase 7)
- MUC4 (mucin 4, cell surface associated)
- MUC5B (mucin 5B, oligomeric mucus/gel-forming)
- NELL2 (neural EGFL like 2)
- NIBAN1 (niban apoptosis regulator 1)
- NPDC1 (neural proliferation, differentiation and control 1)
- NRN1 (neuritin 1)
- PCNA (proliferating cell nuclear antigen)
- PTGES (prostaglandin E synthase)
- RAD23B (RAD23 nucleotide excision repair protein B)
- RBP1 (retinol binding protein 1)
- RFTN1 (raftlin, lipid raft linker 1)
- RPS4Y1 (ribosomal protein S4 Y-linked 1)
- SHB (SH2 domain containing adaptor protein B)
- SOD2 (superoxide dismutase 2)
- SPARC (secreted protein acidic and cysteine rich)
- TACSTD2 (tumor associated calcium signal transducer 2)
- TCN1 (transcobalamin 1)
- TXNL4B (thioredoxin like 4B)
